# Cgrp Muscle Mesenchymal Stromal GSE143424 1

Organism: Mus musculus
Source: Enrichr library RNAseq Automatic GEO Signatures Mouse
Set type: genes differentially expressed between conditions of a GEO RNA-seq study

Up-regulated or higher (250):
Actr3, Adsl, Ahcy, Alg8, Alpl, Ap3m1, Apex1, Atad3a, Baiap2, Bdkrb1, Bop1, Brdt, C1qbp, Caprin1, Cast, Ccl2, Ccl7, Cct2, Cct3, Cct5, Cct7, Cct8, Chchd10, Chst11, Clic4,
Cluh, Cmya5, Col17a1, Cpne7, Cpsf2, Csgalnact1, Ctdp1, Ctps1, Cxcl13, Cxcl14, Cyc1, Ddx10, Ddx18, Ddx21, Ddx27, Ddx39a, Ddx54, Dio2, Dkc1, Dph2, Eaf1, Eef1e1, Eef1g, Eif1, Eif2b3,
Eif2s1, Eif2s2, Eif3b, Eif3c, Eif3i, Eif4a1, Eif4e, Eif5, Eif5a, Elac2, Emc6, Erh, Esd, Exosc1, Fbl, Fgl2, Fhl1, Fubp1, G3bp1, Gal, Gapdh, Gars1, Gart, Gfm1, Gja1,
Gm10053, Gm14494, Gm15280, Gm16867, Gm5641, Gm6863, Gpatch4, Grwd1, Gsto1, Heatr1, Hk2, Hmga1, Hspa4, Hspa8, Hspa9, Hspd1, Htra4, Idh3a, Il13ra1, Impdh2, Ino80c, Ipo5, Itga5, Jade1, Kat2a,
Klhdc4, Kti12, Ldha, Lgals3, Lrrc32, Lrrc59, Ltv1, Lyar, Mbd3, Medag, Metap2, Micall2, Mif, Mmp11, Mrpl15, Mrpl21, Mrps18b, Mrto4, Mt2, Mtdh, Mybbp1a, Naa25, Naa50, Nap1l1, Nars1,
Nat10, Nhp2, Niban2, Nip7, Nme1, Nolc1, Nomo1, Nop16, Nop2, Nop56, Nop58, Npm1, Nr2c2ap, Nsun2, Ntrk2, Nucleolin, Opa3, Pa2g4, Pabpc1, Pdpn, Pes1, Pgam1, Pgam5, Pgd, Pgk1,
Pgp, Pgs1, Pno1, Polr3h, Ppa1, Ppan, Ppp1r14b, Ppp5c, Prg4, Psmb5, Psmd1, Psmd14, Pter, Ptp4a1, Ptrh1, Pwp2, Pycr2, Rab23, Rabggtb, Ralgds, Ran, Ranbp1, Rgs19, Rnh1, RP24-560O24.2,
Rpf2, Rpl18, Rps18, Rps6-ps4, Rrn3, Rrp12, Rrp1b, Rrp9, Rsl1d1, Ruvbl2, Sbno2, Scd1, Seh1l, Serbp1, Serpina3n, Serpinb6a, Serpine2, Set, Sf3b3, Sigmar1, Slc22a4, Slc25a3, Slc25a39, Slc25a5, Slc6a2,
Snrpa1, Snrpd1, Sod2, Srm, Srrt, Ssrp1, Ssu72, Tank, Tars1, Tbl3, Tcof1, Tgm2, Thbd, Thop1, Timm10, Timp1, Tmbim1, Tmed5, Tmem11, Tmem123, Tmem183a, Tnfrsf12a, Tomm20, Tomm40, Tpm3,
Ttyh1, Tuba1c, Txn2, U2af2, Uap1, Ube2d3, Ube2n, Ubtd1, Uck2, Ugp2, Utp6, Vars1, Vcan, Vmp1, Wars1, Wdr12, Wdr46, Wdr55, Wdr75, Wdr77, Xrcc6, Xrn2, Yars1, Zfas1, Zfp593

Down-regulated or lower (250):
Sil1, Dynlt1f, Sgce, Hexa, Adm, Fndc1, Hmgn3, G0s2, Emp2, Plxdc2, 1500009L16Rik, Wls, Cdk8, Wfdc1, Dync2li1, Zbtb16, Dync2h1, Cyp2j9, Adamts10, Hcfc1r1, Agmo, Dnase1l1, Slitrk6, Id3, Per1,
Svep1, Fap, Cst3, Gm45105, Lrrc17, Cacnb4, Ptk7, Omd, Capn6, Lysmd2, Tecr, Smc6, Bace2, Tubb3, Lnx1, Pdlim2, Smoc2, Sord, Cxcl16, Fxyd1, Maged2, Prdx4, Engase, H3f3a, Prdm10,
Podn, Arhgef25, Itm2c, Dnm1, Gstm1, P2ry6, Glmp, Abca8a, Entpd2, Irs1, Fam114a1, Adrb2, Zfp9, Ttc3, Pamr1, Angptl2, Il11ra1, Armh4, Coxfa4l2, Mfap2, Meox2, Mxra8, Esr1, Spock2, Phldb2,
Ift46, Gli3, Deptor, Hivep1, Dock9, Il20rb, Antxr2, Txnip, Epha4, Fcgrt, Per3, Tent5a, Emilin1, Iah1, Glt8d1, Flt3l, Mturn, Evc, Abca6, Ndn, Entrep1, Adam33, Stxbp6, Tceal9, Aplnr,
Wnt5a, Art3, Ndnf, Prrg1, Sdc2, Selenom, Ifitm2, Glt8d2, Crispld1, Gxylt2, Ldb2, Rhebl1, Ntf3, Aldh2, Fads1, Ogn, Vwa1, Ctso, Selenop, Scara3, Runx1t1, Gm2a, Nat8f3, St6galnac2, Cd81,
Nek8, Gdf10, Olfml2b, Srpx2, Colec12, Anxa4, Clec11a, Fibin, Cyp27a1, Cercam, Tsc2, Leprot, Cys1, Nfib, H2-M3, Ank2, Lpin3, Lum, Olfml3, Cd47, Pdgfra, Zfpm2, Dpysl2, Sult1a1, H2-T23,
Arsa, Fbln5, Tmeff2, Sorl1, Klhl24, Gsta4, Cd83, Ptprd, Fnbp1, Naga, Tcp11l2, Myadm, Etl4, Mgp, Calm3, Tsc22d3, Rora, Kazald1, Asah1, Prokr1, Slc50a1, Sft2d2, Ccpg1, Cers4, Fam13c,
Grn, L3hypdh, Nrp1, Gstm5, Hexb, Nck1, Wdr45, Rspo3, Hhip, C2, Oxct1, Ephx1, Dcn, Bloc1s1, Pygm, Ctnnal1, Ptgfr, Gabrr2, Thra, Nagk, Tgfbi, Ogt, Fzd4, Grm8, Sp100,
B4gat1, Tcf4, Septin6, Atoh8, Pid1, E2f1, Fmo1, Mxd4, Myl9, Slco2b1, Itih5, Gpc4, Cyp2d22, Plxnb2, Npy1r, Itm2b, Naalad2, Aspn, Ifngr1, Tmem204, Herpud1, Mapk3, Adh1, Psd3, Abca9,
Lifr, Smpdl3a, Mef2c, Etv5, Npr2, Tap2, Kctd12, Anxa6, Fads2, Arid5b, Ip6k1, Sycp1, Agtr1a, Abca8b, Steap3, Naaa, Tle2, Islr, Ecm2, Ebpl, Sema5a, Tmod2, Gstt1, Clstn1, Slc44a2

Study: GSE143424
